# CRCGN012_HEPG2_24H:B20

Organism: Homo sapiens
Source: Harmonizome dataset Carcinogenome Chemical Perturbation Carcinogenicity Signatures
Set type: small molecule perturbation
Association: gene-small molecule perturbation associations by differential expression of gene following small molecule perturbation
Measurement: gene expression by L1000 assay

4,4'-oxydianiline 20.2 um perturbation at 24 h in HEPG2 (Carcinogenome)

Increased expression (33):
RPP38, INPP4B, ABCC5, LCN2, CHMP6, SYNE2, TAC4, E2F2, CSK, MLLT11, CARMIL1, NUDT9, RXYLT1, CCL2, IKBKE, IKZF1, CEP57, KCNK1, KIF14, LOC122526780, TIAM1, ATP11B, GNAI1, HYOU1, TXNL4B,
GATA3, CREG1, ECHDC3, SLAMF7, CCNH, MEST, TBP, KHDC4

Decreased expression (30):
GNAS, NUP93, CD320, HSD17B11, IARS2, ID2, ZMIZ1, COG2, MRPS2, SLC35F2, ISOC1, RPS5, DERA, GDF15, CCNB2, FGFR4, ETFB, PEG10, SNX11, NRIP1, ERC2, CCNB1, TRIM24, TM9SF2, ACAA1,
RAB23, FXYD7, RPL34, ITGB1BP1, HMOX1
